CPC014 VCAP 6H-s1122-10.0
Homo sapiens, Enrichr library LINCS L1000 Chem Pert

Set type: genes differentially expressed after treatment with a drug or compound
Resource: https://clue.io/

Up-regulated or higher (141):
- REEP4 (receptor accessory protein 4)
- RPA1 (replication protein A1)
- C11orf71 (chromosome 11 open reading frame 71)
- CLEC16A (C-type lectin domain containing 16A)
- TM4SF1 (transmembrane 4 L six family member 1)
- FTSJ1 (FtsJ RNA 2'-O-methyltransferase 1)
- CDH17 (cadherin 17)
- PRCP (prolylcarboxypeptidase)
- ZNF783 (zinc finger protein 783)
- ICAM2 (intercellular adhesion molecule 2)
- KLHL11 (kelch like family member 11)
- NPEPL1 (aminopeptidase like 1)
- PDE4DIP (phosphodiesterase 4D interacting protein)
- TMEM230 (transmembrane protein 230)
- ZNF79 (zinc finger protein 79)
- JUN (Jun proto-oncogene, AP-1 transcription factor subunit)
- SPAG7 (sperm associated antigen 7)
- RTN3 (reticulon 3)
- XK (X-linked Kx blood group antigen, Kell and VPS13A binding protein)
- ACYP2 (acylphosphatase 2)
- ZNHIT6 (zinc finger HIT-type containing 6)
- C1QA (complement C1q A chain)
- ITGA7 (integrin subunit alpha 7)
- ZNHIT3 (zinc finger HIT-type containing 3)
- ARHGAP19 (Rho GTPase activating protein 19)
- HNRNPA3 (heterogeneous nuclear ribonucleoprotein A3)
- DPT (dermatopontin)
- PTMA (prothymosin alpha)
- AKR1A1 (aldo-keto reductase family 1 member A1)
- ACTB (actin beta)
- TAF4 (TATA-box binding protein associated factor 4)
- WSB2 (WD repeat and SOCS box containing 2)
- CTTN (cortactin)
- PLSCR2 (phospholipid scramblase 2)
- SCYL3 (SCY1 like pseudokinase 3)
- APMAP (adipocyte plasma membrane associated protein)
- ATP5MJ (ATP synthase membrane subunit j)
- IL12A (interleukin 12A)
- ESR1 (estrogen receptor 1)
- DNAH6 (dynein axonemal heavy chain 6)
- KDM4A (lysine demethylase 4A)
- CCDC15 (coiled-coil domain containing 15)
- HDAC6 (histone deacetylase 6)
- CENPS (centromere protein S)
- CCDC59 (coiled-coil domain containing 59)
- MTCL1 (microtubule crosslinking factor 1)
- COPS7B (COP9 signalosome subunit 7B)
- BET1 (Bet1 golgi vesicular membrane trafficking protein)
- TAOK2 (TAO kinase 2)
- ATP2B1 (ATPase plasma membrane Ca2+ transporting 1)
- CACNG4 (calcium voltage-gated channel auxiliary subunit gamma 4)
- CHD8 (chromodomain helicase DNA binding protein 8)
- SKIC2 (SKI2 subunit of superkiller complex)
- ANXA2P1 (annexin A2 pseudogene 1)
- ALMS1 (ALMS1 centrosome and basal body associated protein)
- TAX1BP1 (Tax1 binding protein 1)
- ZNF787 (zinc finger protein 787)
- CDC14B (cell division cycle 14B)
- ADCK2 (aarF domain containing kinase 2)
- DECR2 (2,4-dienoyl-CoA reductase 2)
- PKLR (pyruvate kinase L/R)
- APBB1 (amyloid beta precursor protein binding family B member 1)
- PTPN21 (protein tyrosine phosphatase non-receptor type 21)
- CLEC4A (C-type lectin domain family 4 member A)
- PPP1R14B (protein phosphatase 1 regulatory inhibitor subunit 14B)
- B9D2 (B9 domain containing 2)
- CA4 (carbonic anhydrase 4)
- ANXA2P2 (annexin A2 pseudogene 2)
- MEIS3P1 (Meis homeobox 3 pseudogene 1)
- PIGF (phosphatidylinositol glycan anchor biosynthesis class F)
- AKIRIN2-AS1
- BCAP29 (B cell receptor associated protein 29)
- NQO2 (N-ribosyldihydronicotinamide:quinone dehydrogenase 2)
- AQP1 (aquaporin 1 (Colton blood group))
- AURKA (aurora kinase A)
- APOE (apolipoprotein E)
- WSB1 (WD repeat and SOCS box containing 1)
- CBFA2T2 (CBFA2/RUNX1 partner transcriptional co-repressor 2)
- HAVCR1 (hepatitis A virus cellular receptor 1)
- NRTN (neurturin)
- COPS8 (COP9 signalosome subunit 8)
- LILRB3 (leukocyte immunoglobulin like receptor B3)
- TCF12 (transcription factor 12)
- MT1G (metallothionein 1G)
- EPS15 (epidermal growth factor receptor pathway substrate 15)
- TP53AIP1 (tumor protein p53 regulated apoptosis inducing protein 1)
- MTMR7 (myotubularin related protein 7)
- CACNG5 (calcium voltage-gated channel auxiliary subunit gamma 5)
- PRKCI (protein kinase C iota)
- IER3IP1 (immediate early response 3 interacting protein 1)
- IL22RA1 (interleukin 22 receptor subunit alpha 1)
- GJB3 (gap junction protein beta 3)
- WNT7A (Wnt family member 7A)
- ADD3 (adducin 3)
- NOX4 (NADPH oxidase 4)
- NRSN2 (neurensin 2)
- ALG12 (ALG12 alpha-1,6-mannosyltransferase)
- TGM2 (transglutaminase 2)
- EDEM2 (ER degradation enhancing alpha-mannosidase like protein 2)
- ZNHIT2 (zinc finger HIT-type containing 2)
- GRM5 (glutamate metabotropic receptor 5)
- DTNA (dystrobrevin alpha)
- ITCH (itchy E3 ubiquitin protein ligase)
- ZWILCH (zwilch kinetochore protein)
- KNG1 (kininogen 1)
- PRDM5 (PR/SET domain 5)
- KIAA0509
- EDA (ectodysplasin A)
- PPIA (peptidylprolyl isomerase A)
- ZFAND5 (zinc finger AN1-type containing 5)
- PPFIBP2 (PPFIB scaffold protein 2)
- NBR1 (NBR1 autophagy cargo receptor)
- IGHM (immunoglobulin heavy constant mu)
- EMX1 (empty spiracles homeobox 1)
- ARHGEF18 (Rho/Rac guanine nucleotide exchange factor 18)
- DCAF8 (DDB1 and CUL4 associated factor 8)
- HUWE1 (HECT, UBA and WWE domain containing E3 ubiquitin protein ligase 1)
- LAMP2 (lysosome associated membrane protein 2)
- PRPSAP2 (phosphoribosyl pyrophosphate synthetase associated protein 2)
- RREB1 (ras responsive element binding protein 1)
- CAPN10 (calpain 10)
- MAP2K2 (mitogen-activated protein kinase kinase 2)
- ITGBL1 (integrin subunit beta like 1)
- CEP72 (centrosomal protein 72)
- ALG8 (ALG8 alpha-1,3-glucosyltransferase)
- CTAG2 (cancer/testis antigen 2)
- CYP2A7 (cytochrome P450 family 2 subfamily A member 7)
- CLCNKB (chloride voltage-gated channel Kb)
- PTPN22 (protein tyrosine phosphatase non-receptor type 22)
- MFNG (MFNG O-fucosylpeptide 3-beta-N-acetylglucosaminyltransferase)
- NCR3 (natural cytotoxicity triggering receptor 3)
- TBC1D1 (TBC1 domain family member 1)
- NPY (neuropeptide Y)
- ITGA8 (integrin subunit alpha 8)
- COPZ1 (coat protein complex I subunit zeta 1)
- AHCYL2 (adenosylhomocysteinase like 2)
- HLA-DRA (major histocompatibility complex, class II, DR alpha)
- NRF1 (nuclear respiratory factor 1)
- TM9SF1 (transmembrane 9 superfamily member 1)
- PPP2R5D (protein phosphatase 2 regulatory subunit B'delta)
- TMEM97 (transmembrane protein 97)

Down-regulated or lower (74):
- ABCF1 (ATP binding cassette subfamily F member 1)
- AK2 (adenylate kinase 2)
- ANKRD55 (ankyrin repeat domain 55)
- APBB2 (amyloid beta precursor protein binding family B member 2)
- APOC4 (apolipoprotein C4)
- ARL1 (ARF like GTPase 1)
- ATAT1 (alpha tubulin acetyltransferase 1)
- ATRN (attractin)
- ATXN7L1 (ataxin 7 like 1)
- BGN (biglycan)
- BRCA2 (BRCA2 DNA repair associated)
- BSCL2 (BSCL2 lipid droplet biogenesis associated, seipin)
- C8A (complement C8 alpha chain)
- CA9 (carbonic anhydrase 9)
- CALCA (calcitonin related polypeptide alpha)
- CALD1 (caldesmon 1)
- CASP3 (caspase 3)
- CD84 (CD84 molecule)
- CDC27 (cell division cycle 27)
- CEACAM5 (CEA cell adhesion molecule 5)
- CENPM (centromere protein M)
- CLP1 (cleavage factor polyribonucleotide kinase subunit 1)
- CNOT4 (CCR4-NOT transcription complex subunit 4)
- COPB2 (coat protein complex I subunit beta 2)
- CROCC (ciliary rootlet coiled-coil, rootletin)
- CTNNA1 (catenin alpha 1)
- CTSW (cathepsin W)
- CYLD (CYLD lysine 63 deubiquitinase)
- DCTN1 (dynactin subunit 1)
- DKC1 (dyskerin pseudouridine synthase 1)
- DLK2 (delta like non-canonical Notch ligand 2)
- DNAJC7 (DnaJ heat shock protein family (Hsp40) member C7)
- EED (embryonic ectoderm development)
- EIF4E2 (eukaryotic translation initiation factor 4E family member 2)
- EIF4EBP2 (eukaryotic translation initiation factor 4E binding protein 2)
- EIF5B (eukaryotic translation initiation factor 5B)
- EPS8L1 (EPS8 signaling adaptor L1)
- ESR2 (estrogen receptor 2)
- FADS3 (fatty acid desaturase 3)
- FASTKD2 (FASTK mitochondrial RNA regulator 2)
- FOXG1 (forkhead box G1)
- GADD45A (growth arrest and DNA damage inducible alpha)
- GMDS (GDP-mannose 4,6-dehydratase)
- GPR135 (G protein-coupled receptor 135)
- GRIN2C (glutamate ionotropic receptor NMDA type subunit 2C)
- H2AC11 (H2A clustered histone 11)
- HEG1 (heart development protein with EGF like domains 1)
- HNRNPH2 (heterogeneous nuclear ribonucleoprotein H2)
- HNRNPH3 (heterogeneous nuclear ribonucleoprotein H3)
- HOXB6 (homeobox B6)
- HRH4 (histamine receptor H4)
- HRK (harakiri, BCL2 interacting protein)
- HSD17B6 (hydroxysteroid 17-beta dehydrogenase 6)
- ICAM1 (intercellular adhesion molecule 1)
- IGHM (immunoglobulin heavy constant mu)
- KLHL21 (kelch like family member 21)
- MACF1 (microtubule actin crosslinking factor 1)
- MAP3K4 (mitogen-activated protein kinase kinase kinase 4)
- MISP (mitotic spindle positioning)
- MYO1F (myosin IF)
- PAK6 (p21 (RAC1) activated kinase 6)
- PLEKHM1 (pleckstrin homology and RUN domain containing M1)
- PRSS23 (serine protease 23)
- PTK2 (protein tyrosine kinase 2)
- PTPRK (protein tyrosine phosphatase receptor type K)
- RFX5 (regulatory factor X5)
- SFN (stratifin)
- SHB (SH2 domain containing adaptor protein B)
- SMC1A (structural maintenance of chromosomes 1A)
- SRC (SRC proto-oncogene, non-receptor tyrosine kinase)
- TIMP2 (TIMP metallopeptidase inhibitor 2)
- YJU2 (YJU2 splicing factor homolog)
- ZNF451 (zinc finger protein 451)
- ZNF586 (zinc finger protein 586)
